Set: carisoprodol-3251
Species: Homo sapiens
Database: Harmonizome dataset CMAP Signatures of Differentially Expressed Genes for Small Molecules
Set type: small molecule perturbation
Association: gene-small molecule associations by differential expression of gene following small molecule perturbation
Measurement: gene expression by microarray

Increased expression (99):
- A4GNT (alpha-1,4-N-acetylglucosaminyltransferase)
- AAGAB (alpha and gamma adaptin binding protein)
- AAMDC (adipogenesis associated Mth938 domain containing)
- ABHD17B (abhydrolase domain containing 17B, depalmitoylase)
- ACAA2 (acetyl-CoA acyltransferase 2)
- AGBL2 (AGBL carboxypeptidase 2)
- ALPK1 (alpha kinase 1)
- AMFR (autocrine motility factor receptor)
- ANAPC13 (anaphase promoting complex subunit 13)
- ARMCX4 (armadillo repeat containing X-linked 4)
- ARRB2 (arrestin beta 2)
- ASPH (aspartate beta-hydroxylase)
- ATRX (ATRX chromatin remodeler)
- BICDL1 (BICD family like cargo adaptor 1)
- BTG2 (BTG anti-proliferation factor 2)
- CDC25A (cell division cycle 25A)
- CFAP45 (cilia and flagella associated protein 45)
- CHM (CHM Rab escort protein)
- CHN2 (chimerin 2)
- CHRNA6 (cholinergic receptor nicotinic alpha 6 subunit)
- CPSF4 (cleavage and polyadenylation specific factor 4)
- CRKL (CRK like proto-oncogene, adaptor protein)
- CSNK1G1 (casein kinase 1 gamma 1)
- CTDSPL (CTD small phosphatase like)
- DOCK9 (dedicator of cytokinesis 9)
- DPY19L1P1 (DPY19L1 pseudogene 1)
- DTNA (dystrobrevin alpha)
- EIF5A (eukaryotic translation initiation factor 5A)
- FAABTP (fatty acid amide binding transmembrane protein)
- FAS (Fas cell surface death receptor)
- FCF1 (FCF1 rRNA-processing protein)
- FGF12 (fibroblast growth factor 12)
- GGT1 (gamma-glutamyltransferase 1)
- GLYR1 (glyoxylate reductase 1 homolog)
- GPR157 (G protein-coupled receptor 157)
- GRK2 (G protein-coupled receptor kinase 2)
- ICOSLG (inducible T cell costimulator ligand)
- IFI6 (interferon alpha inducible protein 6)
- IGSF6 (immunoglobulin superfamily member 6)
- IL17RC (interleukin 17 receptor C)
- ING1 (inhibitor of growth family member 1)
- INO80D (INO80 complex subunit D)
- IRS2 (insulin receptor substrate 2)
- KDM7A (lysine demethylase 7A)
- LINC00339 (long independently transcribed non-coding RNA 339)
- LMAN1 (lectin, mannose binding 1)
- LTBP4 (latent transforming growth factor beta binding protein 4)
- MCM3AP (minichromosome maintenance complex component 3 associated protein)
- MED25 (mediator complex subunit 25)
- MIIP (migration and invasion inhibitory protein)
- MINDY2 (MINDY lysine 48 deubiquitinase 2)
- MIR622 (microRNA 622)
- MR1 (major histocompatibility complex, class I-related)
- MYOF (myoferlin)
- NAB1 (NGFI-A binding protein 1)
- NDUFA2 (NADH:ubiquinone oxidoreductase subunit A2)
- NFIB (nuclear factor I B)
- NRSN2 (neurensin 2)
- PAIP2B (poly(A) binding protein interacting protein 2B)
- PALS1 (protein associated with LIN7 1, MAGUK p55 family member)
- PARD6B (par-6 family cell polarity regulator beta)
- PCDHA5 (protocadherin alpha 5)
- PDPR (pyruvate dehydrogenase phosphatase regulatory subunit)
- PER3 (period circadian regulator 3)
- PIM2 (Pim-2 proto-oncogene, serine/threonine kinase)
- PLA2G3 (phospholipase A2 group III)
- PML (PML nuclear body scaffold)
- PPM1E (protein phosphatase, Mg2+/Mn2+ dependent 1E)
- PTPN11 (protein tyrosine phosphatase non-receptor type 11)
- RAD54B (RAD54 homolog B)
- REPS1 (RALBP1 associated Eps domain containing 1)
- RHBG (Rh family B glycoprotein)
- RIMS2 (regulating synaptic membrane exocytosis 2)
- RIMS3 (regulating synaptic membrane exocytosis 3)
- RNF121 (ring finger protein 121)
- RNF39 (ring finger protein 39)
- RRAGB (Ras related GTP binding B)
- SCAMP1 (secretory carrier membrane protein 1)
- SCAND2P (SCAN domain containing 2 pseudogene)
- SCUBE3 (signal peptide, CUB domain and EGF like domain containing 3)
- SFI1 (SFI1 centrin binding protein)
- SLC23A2 (solute carrier family 23 member 2)
- SLC24A1 (solute carrier family 24 member 1)
- SNX13 (sorting nexin 13)
- SPOCK2 (SPARC (osteonectin), cwcv and kazal like domains proteoglycan 2)
- SSX3 (SSX family member 3)
- STRA6 (signaling receptor and transporter of retinol STRA6)
- STRN3 (striatin 3)
- STX12 (syntaxin 12)
- TFPI (tissue factor pathway inhibitor)
- TMPO (thymopoietin)
- TNFRSF10C (TNF receptor superfamily member 10c)
- UBE3A (ubiquitin protein ligase E3A)
- UBQLN4 (ubiquilin 4)
- VPS9D1 (VPS9 domain containing 1)
- ZNF34 (zinc finger protein 34)
- ZNF589 (zinc finger protein 589)
- ZSCAN12 (zinc finger and SCAN domain containing 12)
- ZW10 (zw10 kinetochore protein)

Decreased expression (97):
- ACADSB (acyl-CoA dehydrogenase short/branched chain)
- ACIN1 (apoptotic chromatin condensation inducer 1)
- ACTG2 (actin gamma 2, smooth muscle)
- ACTL8 (actin like 8)
- ADAP2 (ArfGAP with dual PH domains 2)
- AHDC1 (AT-hook DNA binding motif containing 1)
- ALS2CL (ALS2 C-terminal like)
- APLP1 (amyloid beta precursor like protein 1)
- ARFGAP1 (ARF GTPase activating protein 1)
- ARMC6 (armadillo repeat containing 6)
- ARRB1 (arrestin beta 1)
- ATG9A (autophagy related 9A)
- BBC3 (BCL2 binding component 3)
- BCL2L2 (BCL2 like 2)
- C1orf159 (chromosome 1 open reading frame 159)
- CAMK1 (calcium/calmodulin dependent protein kinase I)
- CAPN5 (calpain 5)
- CIC (capicua transcriptional repressor)
- CSTA (cystatin A)
- DNAJB2 (DnaJ heat shock protein family (Hsp40) member B2)
- DNMT3A (DNA methyltransferase 3 alpha)
- EDC4 (enhancer of mRNA decapping 4)
- ELMO3 (engulfment and cell motility 3)
- EXO5 (exonuclease 5)
- FAAH (fatty acid amide hydrolase)
- FAM131A (family with sequence similarity 131 member A)
- FBRS (fibrosin)
- FBXL6 (F-box and leucine rich repeat protein 6)
- FKBP10 (FKBP prolyl isomerase 10)
- FLCN (folliculin)
- GALNT12 (polypeptide N-acetylgalactosaminyltransferase 12)
- GBF1 (golgi brefeldin A resistant guanine nucleotide exchange factor 1)
- GRB7 (growth factor receptor bound protein 7)
- H2AC14 (H2A clustered histone 14)
- HIRA (histone cell cycle regulator)
- HMOX1 (heme oxygenase 1)
- HPN (hepsin)
- HSD17B14 (hydroxysteroid 17-beta dehydrogenase 14)
- HYI (hydroxypyruvate isomerase (putative))
- IL4R (interleukin 4 receptor)
- IMPACT (impact RWD domain protein)
- INF2 (inverted formin 2)
- KCNF1 (potassium voltage-gated channel modifier subfamily F member 1)
- KIAA0513 (KIAA0513)
- KLHL36 (kelch like family member 36)
- LHPP (phospholysine phosphohistidine inorganic pyrophosphate phosphatase)
- LRP3 (LDL receptor related protein 3)
- LY6D (lymphocyte antigen 6 family member D)
- MC1R (melanocortin 1 receptor)
- MINDY3 (MINDY lysine 48 deubiquitinase 3)
- MUM1
- MVD (mevalonate diphosphate decarboxylase)
- NECAP2 (NECAP endocytosis associated 2)
- NPTX1 (neuronal pentraxin 1)
- NXPH4 (neurexophilin 4)
- OLFML2A (olfactomedin like 2A)
- OR7E156P (olfactory receptor family 7 subfamily E member 156 pseudogene)
- ORAI3 (ORAI calcium release-activated calcium modulator 3)
- PCDHB13 (protocadherin beta 13)
- PIGN (phosphatidylinositol glycan anchor biosynthesis class N)
- PLCB3 (phospholipase C beta 3)
- PLEKHA6 (pleckstrin homology domain containing A6)
- POLR1HASP (POLR1H antisense, pseudogene)
- POLR3D (RNA polymerase III subunit D)
- POLR3F (RNA polymerase III subunit F)
- PPT2 (palmitoyl-protein thioesterase 2)
- PRAMEF11 (PRAME family member 11)
- PSKH1 (protein serine kinase H1)
- PTPRU (protein tyrosine phosphatase receptor type U)
- RBM42 (RNA binding motif protein 42)
- RNF2 (ring finger protein 2)
- RNF31 (ring finger protein 31)
- SALL2 (spalt like transcription factor 2)
- SAYSD1 (SAYSVFN motif domain containing 1)
- SCD5 (stearoyl-CoA desaturase 5)
- SCGB2A2 (secretoglobin family 2A member 2)
- SCN1B (sodium voltage-gated channel beta subunit 1)
- SIGLEC15 (sialic acid binding Ig like lectin 15)
- SKA1 (spindle and kinetochore associated complex subunit 1)
- SLC26A2 (solute carrier family 26 member 2)
- SLC38A12 (solute carrier family 38 member 12)
- SPACA9 (sperm acrosome associated 9)
- SPAG7 (sperm associated antigen 7)
- TAOK1 (TAO kinase 1)
- TBC1D17 (TBC1 domain family member 17)
- THBS3 (thrombospondin 3)
- TMEM132A (transmembrane protein 132A)
- TMEM209 (transmembrane protein 209)
- TMEM39B (transmembrane protein 39B)
- TPCN1 (two pore segment channel 1)
- TRPV1 (transient receptor potential cation channel subfamily V member 1)
- USP36 (ubiquitin specific peptidase 36)
- VEGFB (vascular endothelial growth factor B)
- VWA1 (von Willebrand factor A domain containing 1)
- ZFAND3 (zinc finger AN1-type containing 3)
- ZNF205 (zinc finger protein 205)
- ZNF219 (zinc finger protein 219)
